Gene list: A549 ENZASTAURIN 1ΜM 24H
Species: Homo sapiens
Database: Enrichr library Sciplex Drug Perturbation Signatures 2025
Set type: genes differentially expressed after treatment with a drug or compound
Resource: https://jaspar.elixir.no/

Up-regulated or higher (500):
RNF216 RAD18 ABTB3 UBAP1 LOXL2 EIF5AL1 FAM135A SKP1 GINS1 BMP6 MYOF PAFAH1B1 OAS3 MED13L SLC19A1 EYA4 ARID3A PNKP TRIM24 NUP107 NDFIP1 LRPPRC SYT17 NCKAP5 BRCA1
NUP98 GTSE1 BMPR1B ATG4B N4BP2L2 ECHDC2 RREB1 GSTP1 ARPC2 PPM1G PPP2CB VMP1 NCOA2 ATP11B MOB1B PSMD14 EIF3H BPTF SBF2 USP3 DCP1A FLNA R3HDM1 NQO1 IP6K2
MTUS1 DNMT1 CACNB4 UACA ARPC5 IPMK PARN VCP CLSTN1 CALD1 PNISR RBM47 CPLX2 HSP90AA1 BRI3BP DSPP LCOR MAGT1 SNRPB RPS9 XPR1 UPF2 SEPTIN10 ASAP1 COX4I1
GCLC NR6A1 RBM39 ASPM ARID2 WDR7 PPP2R5E SUCLG2 KDM4C ATXN1 ATF7IP RAD51B CACNA2D1 EEF1D CRTAP PRKCI IARS1 FAF1 PHF3 HMMR PRR11 MAP7 ZFR RPL38 ATXN2
RPS12 ZNF652 TRIP11 CCNF FANCI REEP3 PLOD1 KMT2C UQCC1 KPNB1 BRD3 SRGAP1 NFIA TKT ATAD2 LGR4 PRMT3 DIP2B PPP2R5C ACVR1 SLC38A6 FRYL KIF4A BAZ1A MGST1
POTEF PITRM1 ABCC1 FAR1 MYO18A NIPBL CEP192 ASXL2 NRDC TCF7L2 CEP152 RERE MAPK8 ACTR1A HECTD1 TULP3 SLC31A1 DDX6 TATDN1 CCDC47 DST RPS4X TUBA1B NSMCE2 AEBP2
VAC14 PALLD DSCAM SLC7A5 H4C3 BCLAF1 PIK3C2A ACYP2 CCT5 TMCC1 DAG1 DYM CELSR1 SRSF10 PDE10A SARS2 ESCO1 SNRNP70 AATF ZFP36L1 SCFD2 IMMP2L B4GALT5 RABGAP1L RHOBTB1
MSN ANTXR1 GLIS3 EIF4E VEZT RPS20 ATE1 FGD4 USPL1 UBE2O RPL27 RBM6 TXNDC12 DENND4C DGKH GRB2 ANKRD52 GNB1 FMN1 ECI1 GCNT2 SPTBN1 ERC1 ARHGAP11B PCNX2
ANKIB1 ZFHX3 TUBD1 PRDX1 ATP2B1 CENPP SIPA1L3 FTL BMAL2 ACACA CCDC138 BIRC6 MLLT3 CELF1 CCT3 CLU GPC6 CCNB1 PDIA4 KIAA0319 ZEB1 RPL19 SCAF8 ENO1 FOXK1
S100A10 UQCRFS1 ARHGAP21 DCLRE1C TPT1 ENAH RARS1 HMG20A CTSS MPRIP RPL6 NCOR1 AAK1 PLEKHA7 REXO2 BCL2L1 VGLL4 TRIO ARB2A OPA3 RNF213 PLCB4 CALR AHNAK ACLY
MAP2K4 LIMS1 CCNY WDR62 SEC14L4 MCM8 DDX56 ENOX2 UBR2 CCSER2 TBCK IFT88 THADA RGS17 GPHN CFAP44 NUCKS1 UBR4 ZFHX4 ANKRD11 PCBP2 TOM1L1 TANC2 BAZ2B PACSIN2
PHTF2 NF1 S100A6 PRC1 HNRNPU TAF7 CADM1 CEP112 ALG8 KRT81 SETD5 PLEKHA8 UTY RFX3 ANKRD13C PTP4A1 KIF18B TBL1X USP22 TAF2 KCTD3 ATP2A2 CEP83 SRSF4 TPI1
SMURF1 NSD2 CUEDC1 TCF3 MASTL TBC1D4 RNFT2 KIRREL1 NSUN6 BAX RPL15 YARS1 LAMC1 TCF20 PIBF1 PPP1R15B MLLT10 EPB41L1 CLASP2 FBXL17 SGCE SMC3 PBX3 CHLSN HECW1
G3BP2 ZBTB20 P4HA1 CAMKMT KIF14 DOCK7 MAVS IGF2R WDR45B ITFG1 CDH2 ILF3 LDHB TFAP2A NRF1 PDS5A LIMK2 MYO1E RC3H2 PHF14 OPN3 SMIM44 CLIP1 MTDH RBM15
GATAD2B CEP55 DNAJC11 SFSWAP WDFY3 RBL1 LPCAT3 PLEC EZH2 MKI67 TULP4 KIAA0319L DIAPH3 DCAF7 ANXA2 PFN1 MED13 LMAN2 RAP1B UGGT2 CFDP1 EFTUD2 MYO19 SPC25 NCAPG2
ANKRD17 CENPB DFFA KRT18 AP1S3 U2SURP CSE1L SLC9A8 TUBB KANK2 PLIN4 GPC1 LMNB1 FBXO27 EIF3K SUCO CCT7 TCF12 GULP1 NSF MTA3 QSER1 ZGRF1 TANC1 TBC1D5
SRGAP2 ATG7 CEACAM6 ERI1 CUL3 DYNC1LI1 ATXN10 SFXN2 PKP4 ADCY6 SLC9A2 NR2C1 ACTG1 BLM PPP3CA LRBA HNRNPA2B1 CLTC BRF1 PLEKHA6 KDM2A SZRD1 RPL26 AKR1C2 PARPBP
AUP1 EXOC4 CRTC1 ANAPC5 PLCB1 IQGAP1 BAZ2A ARHGEF10L TMSB4X DHDDS GNPDA1 PPP6R3 RAB33B TOP2A SSR4 ADNP GPSM2 RPL31 CMIP ZMYND8 UVRAG UBTF GAPDH FBXO21 PHIP
ALDH3A1 PTEN DNM2 CERS6 ZNF207 STK38L CD44 NSD3 PRELID2 DNM1L ATXN7 KDM5B SLX4IP CKAP2L MGME1 WDR59 PHB1 POLA2 SRRM2 PEG10 IDE TIMELESS LYN RPS11 UNC13A
DNA2 REEP5 CENPI SEMA3A UBE2G1 MEGF9 HMGCS1 LRIG1 NUSAP1 PBX1 WWOX RPLP2 SIK3 YJU2 CYP24A1 ELOVL6 DENR HMOX2 PDE4B SLC3A2 CDK5RAP2 ZFAND3 POLR1A LARP1 WDR54

Down-regulated or lower (500):
ABCC3, ABCG2, ADAM10, ADAM17, ADIPOR2, AFTPH, AGAP1, AGO3, AGR2, AKAP13, AKR1C1, AKR1C3, AKT2, AKT3, ALDH1A1, AMBRA1, ANK3, ANKRD44, ANXA11, AOPEP, APP, ARF1, ARF4, ARFGEF2, ARHGAP12,
ARHGAP26, ARHGAP29, ARHGAP5, ARHGEF28, ARL15, ARL6IP1, ARL6IP6, ASPH, ATP1A4, ATP1B1, ATP8B1, ATRX, BABAM2, BAIAP2L1, BCAP31, BCAS3, BCLAF3, BICC1, BICDL1, BLTP1, BLTP2, BRWD3, BTBD9, CA12, CACNG8,
CAMK1D, CANX, CAPN2, CARS2, CCDC34, CCDC91, CCND3, CD46, CDC27, CDC42BPA, CDC73, CDK19, CDK6, CEMIP2, CENATAC, CHCHD3, CHD9, CHPT1, CLIP2, CMTM4, CMTM8, CNKSR2, CNKSR3, CNNM1, CNOT2,
CNTN1, CNTNAP3B, COPB1, COPB2, COPS3, COX7A2, CP, CPLANE1, CPNE4, CPSF7, CRLF3, CRTAC1, CRTC3, CSDE1, CSGALNACT1, CTNNA1, CTSL, CYB5B, CYP3A5, CYSTM1, DAPK1, DDX46, DENND1A, DERA, DGKG,
DHX34, DHX36, DIPK1A, DNAAF9, DNAJC10, DNAJC22, DNAJC5, DOCK5, DPM1, DYNC1LI2, EEF2, EEIG1, EFNA5, EGFR, EHBP1, EHMT1, EIF2AK1, EIF2AK3, ELMO1, ELOVL5, EPN2, EPS8, EPS8L2, ERBIN, ERC2,
ERMP1, ERRFI1, EVA1C, FAM107B, FAM120C, FAM13B, FAM177A1, FANCA, FBXL20, FBXO16, FBXO42, FBXW4, FCGBP, FGD6, FLNB, FN1, FNBP1, FNDC3B, FOSB, FOSL1, FOXK2, FRMD3, FRS2, G3BP1, GALM,
GARRE1, GART, GBE1, GDNF, GFPT1, GK5, GLDC, GMDS, GNA12, GNAQ, GNG12, GNS, GOLGA4, GOLM1, GOT2, GPATCH2, GPRC5A, GPRIN3, GPX2, GRAMD1B, GRIPAP1, GRK5, HCFC1, HDGF, HEATR5A,
HERC1, HEXA, HGSNAT, HIP1, HM13, HNRNPA3, HNRNPL, HSF1, HSP90AB1, HSPA9, HSPG2, IER3, IGFBP3, IGFBP4, IL18, IL6R, IMMT, INSR, IPO7, IPO8, ITGA3, ITGAV, ITGB1, ITGB5, ITSN2,
IWS1, KAT6A, KCMF1, KDELR1, KDM5A, KHSRP, KIF16B, KIF1B, KLC1, KLF5, KLF6, KRT7, LAMA5, LAMB1, LANCL1, LARP4, LDHA, LDLRAD4, LIMCH1, LMNB2, LONP2, LPAR1, LPGAT1, LRIF1, LRIG2,
LRP10, LRP5, LSM14A, LTAP1, LUC7L, LUC7L3, MALT1, MAML3, MAN2A1, MAP1B, MAP3K2, MAPK1IP1L, MARK2, MBOAT7, MBTD1, MCU, MDM2, MEGF8, METTL16, MFHAS1, MIER1, MISP, MITF, MLH3, MLPH,
MMAB, MORF4L2, MRPL13, MTCL1, MTFR1, MTMR10, MTREX, MUC5AC, MUC5B, MUSK, MYADM, MYO10, MYO5C, MZT2A, NAMPT, NBEAL1, NCOA6, NDRG3, NDUFAB1, NECTIN3, NEDD4L, NEO1, NFAT5, NFE2L1, NFKB1,
NPAS2, NR3C1, NR5A2, NRCAM, NRG1, NT5C2, NTN4, NUAK1, NUMB, NUP210, OGA, OLA1, OPHN1, PAN3, PAPPA, PAQR5, PARD3, PARD3B, PBRM1, PCCA, PCED1B, PCNX1, PCNX4, PCYOX1, PCYT1A,
PDE4D, PEX14, PHF20, PHKB, PI4KA, PIK3CB, PIKFYVE, PKM, PLAUR, PLEKHM1, PLPP1, PM20D1, PMEPA1, POC1B, PON2, PPM1A, PPP4R1, PPP4R3B, PPP6R2, PRAG1, PREPL, PRKACB, PRKCA, PRKDC, PRKRIP1,
PROCR, PRPF6, PRTG, PSIP1, PSMA4, PSMD4, PSME4, PTBP1, PTBP3, PTDSS2, PTGES3, PTGR1, PTPN12, PTPRF, PTPRG, PTPRJ, PTPRM, PUM2, PYGL, RAB1A, RABEP1, RALGAPA2, RARB, RB1CC1, RC3H1,
RCOR1, RDX, RECQL, RETREG3, RGS20, RHBDF2, RHPN2, RILPL1, RIOK3, RNF103-CHMP3, RNF145, RNF19A, RNF43, RPH3AL, RPL18, RPL23, RPL27A, RPL28, RPL30, RPL35A, RPL4, RPLP0, RPLP1, RPS2, RPS5,
RPS8, RSBN1L, RTTN, SAMD4A, SAMD8, SCAF1, SCLT1, SDC1, SEC22C, SELENOF, SENP5, SENP6, SEPTIN6, SEPTIN9, SERINC5, SESTD1, SETBP1, SF3B1, SFTPA2, SHANK2, SHLD2, SIK2, SIN3A, SLC22A3, SLC23A1,
SLC25A1, SLC25A37, SLC38A10, SLC38A2, SLC38A9, SLC39A11, SLC4A7, SLPI, SLTM, SMAD2, SMAD3, SMARCA1, SMOC1, SMOX, SMU1, SNX14, SOAT1, SOCS6, SOS1, SP3, SPAG9, SPIDR, SPINT2, SQSTM1, ST8SIA4,
STAT3, STRN3, SUPT6H, SUSD6, SVIL, SYNE2, SYNRG, TACC1, TACC2, TAF15, TAF1B, TALDO1, TANK, TASP1, TBC1D8, TBCA, TET3, TFPI, TFPI2, TGFBR2, TGFBR3, THRB, THSD4, THSD7A, TLN1,
TM4SF1, TM4SF20, TM7SF3, TM9SF2, TM9SF3, TMCO4, TMED10, TMED3, TMEM156, TMOD3, TMTC2, TNFRSF10B, TNFSF15, TNPO1, TNRC18, TOM1L2, TP53BP1, TPM1, TPM4, TPX2, TRAP1, TRAPPC12, TSPAN14, TSPAN4, TSR1,
TTC3, UBAP2, UBE2H, URI1, USP32, USP47, USP48, UTP14A, VASP, VPS13C, WAC, WASHC4, WDR41, WSB1, WWP1, YIPF4, YWHAE, YWHAQ, YWHAZ, YY1AP1, ZC3H3, ZNF124, ZNF500, ZSWIM7, ZYG11B
